# Clobetasol propionate_AsPC-1

Organism: Homo sapiens
Source: Harmonizome dataset Tahoe Therapeutics Tahoe 100M Perturbation Atlas
Set type: drug perturbation
Association: gene-drug perturbation associations by differential expression of gene following drug perturbation
Measurement: gene expression by RNA-seq

Clobetasol propionate perturbation in AsPC-1 cell line (Tahoe Therapeutics)

Increased expression (100):
AKAP12 AHNAK FGD4 FKBP5 AKAP13 DIP2C HMGA2 TXNIP MAP4K4 PTPRN2 PPARG TOP1 PON2 GREB1L PITPNC1 LHFPL2 PTPN12 TBC1D8 CAPRIN2 TSC22D2 EPS8 SGPP2 PLEC MUC17 POTEF
BCL2L1 LMTK2 LAMA4 COBLL1 NPAS2 SEMA3C ABLIM2 YAP1 ESYT2 ATP1A4 GAREM1 SAMD4A RASAL2 LDLRAD3 MOSMO ABLIM3 MT2A TRIO ATAD2B MMAB EFNA5 KIAA0232 SSBP2 UAP1 TMEM164
EPAS1 EHMT1 NPSR1 IL6ST FMNL2 UBE2E2 RTN4 SLC22A3 MT1X ASAP1 CCDC6 BIRC3 UBE2E1 DOCK5 HIPK2 AGFG1 RAPH1 NALF1 EHBP1 TGM2 CCL20 RABGAP1L NEDD4L PELI1 VPS13B
B3GNT5 CLIC4 PRKAG2 SLC35A3 TAOK3 RAB10 CORO1C PTK2 GCNT3 ACSL3 LGR4 ST3GAL1 EEPD1 SIK3 PDLIM5 CCDC88A TJP2 CDC42BPB ABL2 WWC1 PSME4 OSMR CHKA NFKBIA EREG

Decreased expression (100):
- SMURF1 (SMAD specific E3 ubiquitin protein ligase 1)
- TMSB10 (thymosin beta 10)
- LAMB3 (laminin subunit beta 3)
- NDRG1 (N-myc downstream regulated 1)
- ARPC1B (actin related protein 2/3 complex subunit 1B)
- ITGA2 (integrin subunit alpha 2)
- DHRS9 (dehydrogenase/reductase 9)
- GAPDH (glyceraldehyde-3-phosphate dehydrogenase)
- PTMA (prothymosin alpha)
- IGFBP3 (insulin like growth factor binding protein 3)
- TPT1 (tumor protein, translationally-controlled 1)
- FLNB (filamin B)
- ARPC1A (actin related protein 2/3 complex subunit 1A)
- FAM107B (family with sequence similarity 107 member B)
- F3 (coagulation factor III, tissue factor)
- GPRC5A (G protein-coupled receptor class C group 5 member A)
- HMGA1 (high mobility group AT-hook 1)
- ASPH (aspartate beta-hydroxylase)
- UBA6 (ubiquitin like modifier activating enzyme 6)
- LAMC2 (laminin subunit gamma 2)
- B2M (beta-2-microglobulin)
- LMO7 (LIM domain 7)
- VIM (vimentin)
- MXD1 (MAX dimerization protein 1)
- PTPRR (protein tyrosine phosphatase receptor type R)
- BNIP3L (BCL2 interacting protein 3 like)
- ITPRID2 (ITPR interacting domain containing 2)
- PRSS3 (serine protease 3)
- ARHGAP42 (Rho GTPase activating protein 42)
- RABGEF1 (RAB guanine nucleotide exchange factor 1)
- CD55 (CD55 molecule (Cromer blood group))
- PARD3 (par-3 family cell polarity regulator)
- KCNK1 (potassium two pore domain channel subfamily K member 1)
- SACK1A (scaffolding CK1 anchoring protein A)
- SLC35F3 (solute carrier family 35 member F3)
- FTL (ferritin light chain)
- SKAP2 (src kinase associated phosphoprotein 2)
- VCAN (versican)
- BAIAP2L1 (BAR/IMD domain containing adaptor protein 2 like 1)
- HSP90B1 (heat shock protein 90 beta family member 1)
- RPL37A (ribosomal protein L37a)
- LRRFIP1 (LRR binding FLII interacting protein 1)
- SLMAP (sarcolemma associated protein)
- KLK10 (kallikrein related peptidase 10)
- S100A10 (S100 calcium binding protein A10)
- ERO1A (endoplasmic reticulum oxidoreductase 1 alpha)
- RPS3 (ribosomal protein S3)
- RPS2 (ribosomal protein S2)
- FAM3C (FAM3 metabolism regulating signaling molecule C)
- GULP1 (GULP PTB domain containing engulfment adaptor 1)
- RPLP1 (ribosomal protein lateral stalk subunit P1)
- SMC3 (structural maintenance of chromosomes 3)
- RPL12 (ribosomal protein L12)
- NFAT5 (nuclear factor of activated T cells 5)
- RPS8 (ribosomal protein S8)
- TAX1BP1 (Tax1 binding protein 1)
- HSP90AA1 (heat shock protein 90 alpha family class A member 1)
- ANTXR2 (ANTXR cell adhesion molecule 2)
- ACTG1 (actin gamma 1)
- LOC112694756 (uncharaterized LOC112694756)
- CALM2 (calmodulin 2)
- AKAP9 (A-kinase anchoring protein 9)
- FGD6 (FYVE, RhoGEF and PH domain containing 6)
- TM4SF1 (transmembrane 4 L six family member 1)
- SLC5A3 (solute carrier family 5 member 3)
- SMAD3 (SMAD family member 3)
- EIF1 (eukaryotic translation initiation factor 1)
- RPL35A (ribosomal protein L35a)
- PABPC1 (poly(A) binding protein cytoplasmic 1)
- GRB10 (growth factor receptor bound protein 10)
- UBE2H (ubiquitin conjugating enzyme E2 H)
- RPL31 (ribosomal protein L31)
- CAP1 (cyclase associated actin cytoskeleton regulatory protein 1)
- STK39 (serine/threonine kinase 39)
- FA2H (fatty acid 2-hydroxylase)
- SQSTM1 (sequestosome 1)
- RPS27A (ribosomal protein S27a)
- BRIP1 (BRCA1 interacting DNA helicase 1)
- RPL34 (ribosomal protein L34)
- MAML2 (mastermind like transcriptional coactivator 2)
- FUT8 (fucosyltransferase 8)
- TXNRD1 (thioredoxin reductase 1)
- RPS21 (ribosomal protein S21)
- DSG2 (desmoglein 2)
- DIAPH2 (diaphanous related formin 2)
- JMJD1C (jumonji domain containing 1C)
- HSPA5 (heat shock protein family A (Hsp70) member 5)
- CEACAM6 (CEA cell adhesion molecule 6)
- GNAS (GNAS complex locus)
- PLAUR (plasminogen activator, urokinase receptor)
- ZSWIM6 (zinc finger SWIM-type containing 6)
- EZR (ezrin)
- RPL11 (ribosomal protein L11)
- MARK3 (microtubule affinity regulating kinase 3)
- DCBLD2 (discoidin, CUB and LCCL domain containing 2)
- RPS12 (ribosomal protein S12)
- ARL6IP1 (ARL6 interacting reticulophagy regulator 1)
- RPS6 (ribosomal protein S6)
- RPS27 (ribosomal protein S27)
- S100A6 (S100 calcium binding protein A6)
